Gene list: CRCGN016_MCF10A.TP53.M_24H:O16
Species: Homo sapiens
Database: Harmonizome dataset Carcinogenome Chemical Perturbation Carcinogenicity Signatures
Description: cyanazine 98.4 um perturbation at 24 h in MCF10A.TP53.M (Carcinogenome)
Set type: small molecule perturbation
Association: gene-small molecule perturbation associations by differential expression of gene following small molecule perturbation
Measurement: gene expression by L1000 assay

Increased expression (127):
COMP, LGMN, PTGS2, LYN, PCNA, SRC, SLC5A6, STXBP3, AGR2, ISOC1, TOMM34, PTPN1, SNX11, SERPINF1, ISLR, MXRA8, PLS1, CNNM4, GARRE1, CILP, CHST10, PLEKHJ1, HOXA5, PARM1, TPO,
GFOD1, PLAT, AP3M2, RGS4, PDGFRL, SMURF2, NUP153, C5, CNTNAP1, FUBP3, RNF144A, ADORA2B, IL1B, TEAD1, BCL10, ENOPH1, CHST5, CTSK, LXN, NFKBIE, SLC25A14, IGSF1, MORC3, THSD7A, NAV3,
PRDM4, ADAT1, FOS, DUSP4, ATP1B2, PHYHIP, GATA3, SH2B3, APOE, SRPK1, FAM3C, CCL23, RPIA, QTRT2, KCNJ2, PSD3, MCFD2, UFM1, DPYD, RLF, CRY1, RIOX1, ST3GAL5, SLC25A24, RGS2,
SLC1A6, DNTTIP2, ZNHIT6, FAM124B, CDKN2AIP, SFRP4, NR3C2, PAQR3, KCNAB1, DHRS9, SOCS6, NALF1, KLF10, AMT, CA7, SYTL2, VLDLR, FCGR2A, CYRIA, ASAP2, CEP170, EYA3, EIF4E, FCGBP, TERT,
GDAP2, MPPED2, CGRRF1, AQP8, WDR47, STAT5A, TOPBP1, TAGLN3, NID2, GPRC5A, EPCIP, SLC35G2, RNF38, ACSL4, TCP10L, KCNMB1, KLHL29, EVI5, PHOSPHO2-KLHL23, CD207, EFR3B, SOCS5, CPQ, NUP54, HMGA2,
ITGA2, OR52A1

Decreased expression (180):
KRT14, TUBA4A, HMG20B, SPAG7, MSMO1, NUSAP1, AARS1, HMGCS1, ETFB, SH3D19, UQCR10, NLRP4, POLR2I, DECR1, INTS3, TECR, TWF2, ECH1, GALE, UQCRC1, SMARCD2, NFKBIA, DDIT4, NIPSNAP1, MRPS16,
TKT, AP2M1, PMVK, NDUFS8, DNM2, NDUFV1, BAD, CDK2AP2, PPP2R1A, HSPB1, GOLT1B, CSK, BRMS1L, KDELR1, NCAPD2, TSC22D3, RPS6KB2, SLC50A1, SERF2, PLP2, MGAT4B, CTDSP1, TSR3, MRPL12, GADD45GIP1,
AKT1, TACC3, DNAJA3, TSPAN4, DDB2, NDUFB7, ECSIT, INPPL1, TMED1, HGS, HACL2, FPGS, GNAI2, SYNE2, ABCF3, MRPL30, UBE2S, MPDU1, GFUS, DHCR7, TLE5, RNF187, ANXA2, CD81, CEBPA,
NDUFS7, RPL3, MLF2, HSD17B10, PFN1, SLC7A5, TMEM134, GUK1, ARF5, TOP6BL, PSMB8, ARFIP2, MVD, LGALS7B, PEX10, PSMC3, YIF1A, PTOV1, AMDHD2, PSMD8, PIEZO1, PLCB3, PLK1, LOC112694756, WDR83OS,
LTBR, RFXANK, NUCB1, TMED9, MAP3K6, G3BP1, POLR2E, POLD4, ADGRE5, CD151, PSME1, MAEA, ZNF768, UBXN6, PSMD2, GPX4, STUB1, FABP5, KAT5, SHMT1, PINK1, PAFAH1B3, RPS5, FLNA, SCARB1,
RCOR3, ARL6IP4, CARHSP1, GPS1, FOXM1, ISOC2, COG4, CDC37, RPL18A, USP5, HAT1, GNPAT, ATP5F1B, STXBP2, YJU2B, ATP5F1D, MRPL37, PER1, NSMF, PTMS, FBXW4, MCRS1, RNF126, CLN3, BABAM1,
PTGES2, RPL11, CDCA3, KIF2C, EMD, SREBF2, UROS, MUS81, LAMTOR2, PYGL, FSTL3, MAN1B1, MECR, PUF60, TIMM44, GATD3, RNF220, GET3, PILRB, NSDHL, NQO2, PPP1R14B, RANGAP1, PLEKHM2, PITPNM1,
GMPPA, SREBF1, NDUFS6, ARPC4-TTLL3, SLC6A8
